# CPC009 VCAP 6H-BRD-K01834163-10.0

Organism: Homo sapiens
Source: Enrichr library LINCS L1000 Chem Pert
Set type: genes differentially expressed after treatment with a drug or compound
Resource: https://clue.io/

Up-regulated or higher (32):
- NQO2 (N-ribosyldihydronicotinamide:quinone dehydrogenase 2)
- OGFOD2 (2-oxoglutarate and iron dependent oxygenase domain containing 2)
- CACNA1I (calcium voltage-gated channel subunit alpha1 I)
- GP2 (glycoprotein 2)
- ADCY2 (adenylate cyclase 2)
- INVS (inversin)
- CCZ1 (CCZ1 vacuolar protein trafficking and biogenesis associated)
- ACTL7A (actin like 7A)
- ALDOB (aldolase, fructose-bisphosphate B)
- CANT1 (calcium activated nucleotidase 1)
- AMZ2 (archaelysin family metallopeptidase 2)
- PTK2B (protein tyrosine kinase 2 beta)
- IGHM (immunoglobulin heavy constant mu)
- CCT8L2 (chaperonin containing TCP1 subunit 8 like 2)
- KLHL21 (kelch like family member 21)
- FBXO41 (F-box protein 41)
- S100A13 (S100 calcium binding protein A13)
- LOXL1 (lysyl oxidase like 1)
- BABAM2 (BRISC and BRCA1 A complex member 2)
- CUL9 (cullin 9)
- PLXNA1 (plexin A1)
- ERGIC3 (ERGIC and golgi 3)
- SIKE1 (suppressor of IKBKE 1)
- SYNGR3 (synaptogyrin 3)
- ZNF586 (zinc finger protein 586)
- BTN2A2 (butyrophilin subfamily 2 member A2)
- DICER1 (dicer 1, ribonuclease III)
- BNC2 (basonuclin zinc finger protein 2)
- CEP97 (centrosomal protein 97)
- HSP90B1 (heat shock protein 90 beta family member 1)
- POLD4 (DNA polymerase delta 4, accessory subunit)
- KCNK10 (potassium two pore domain channel subfamily K member 10)

Down-regulated or lower (9):
- PREPL (prolyl endopeptidase like)
- MARS1 (methionyl-tRNA synthetase 1)
- HFE (homeostatic iron regulator)
- CLINT1 (clathrin interactor 1)
- LSM14A (LSM14A mRNA processing body assembly factor)
- ADAM17 (ADAM metallopeptidase domain 17)
- KIR3DL1 (killer cell immunoglobulin like receptor, three Ig domains and long cytoplasmic tail 1)
- ARFIP1 (ARF interacting protein 1)
- IL16 (interleukin 16)
